# BRD-K57282030_JW-7-24-1_BT20_3_h_0.04_um

Organism: Homo sapiens
Source: Harmonizome dataset LINCS L1000 CMAP Signatures of Differentially Expressed Genes for Small Molecules
Set type: small molecule perturbation
Association: gene-small molecule associations by differential expression of gene following small molecule perturbation
Measurement: gene expression by L1000 assay

Increased expression (45):
SUPV3L1 CCND2 PEG10 HLA-DQB1 FGG AEBP1 CDC42EP3 HLA-DQA1 CD24 STC1 MEIS2 KIAA0753 DPYSL3 PLPP1 RGS5 FZD7 COCH SDC4 COL5A2 NOTCH2 DHRS2 ROBO1 LPAR6 ITM2A TNFRSF11B
1060P11.3 WIPF1 MAN1A1 DCN NR3C1 CPB1 EDNRA FILIP1L CCL5 PDE10A C7 MN1 KRT18 SFRP1 CD9 IGHMBP2 SEMA3C PID1 IL7R NID2

Decreased expression (35):
ARPC4 BEX3 CD320 CD59 CHI3L1 CXCL8 CXCR4 F2RL1 FABP4 FABP5 FAM30A FAR2 FCGR3B HBEGF IFI6 ITGA6 KRT20 MAB21L2 PI3 PLAC8 PLEKHB1 PRDX2 PROM1 PSAT1 RBP1
RGS4 RNASET2 RPS26 S100B SEL1L3 SOX9 SPINK2 SRSF6 TNFSF10 TUBB2A
